CB-72-CP81_1uM
Homo sapiens, Harmonizome dataset NIBR DRUG-seq U2OS MoA Box Gene Expression Profiles

Dose=1uM (Novartis)

Set type: drug perturbation
Association: gene-drug perturbation associations by differential expression of gene following drug perturbation
Measurement: gene expression by RNA-seq

Increased expression (8):
- PGP (phosphoglycolate phosphatase)
- VAPA (VAMP associated protein A)
- TNNT1 (troponin T1, slow skeletal type)
- PSMB5 (proteasome 20S subunit beta 5)
- COX7C (cytochrome c oxidase subunit 7C)
- PCBP2 (poly(rC) binding protein 2)
- NDUFS5 (NADH:ubiquinone oxidoreductase subunit S5)
- MYL6 (myosin light chain 6)

Decreased expression (2):
- TTLL4 (tubulin tyrosine ligase like 4)
- PLPP5 (phospholipid phosphatase 5)
